Organism: Homo sapiens
Source: Enrichr library LINCS L1000 Chem Pert
Set type: genes differentially expressed after treatment with a drug or compound
Resource: https://clue.io/

Up-regulated or higher (94):
LRPAP1, NR3C1, ZNF83, RBKS, LHCGR, PIP4K2A, GPX2, CRYGB, SNAP25, VCAM1, IL16, MARS1, SIGLEC8, GLRX, SLC27A3, TEF, BRD3OS, SQOR, THY1, LAX1, JMJD7, PDE4DIP, VIPAS39, SEC63, PGAM1,
DICER1, NPRL3, WWC2, AP2S1, WASHC3, CCDC25, DSP, PCNA, AAGAB, ADRA1A, RFC5, COPS7B, OCEL1, KIF22, KRT5, ELK4, CEP57, GSAP, ZNF821, JAG1, CPD, AKAP13, PPP2R3B, HHLA1, EIF5B,
IL6ST, TRAM2, MTERF3, MEAK7, FLRT3, KDM4B, ZNF492, AGK, ZNF33B, CLEC1B, PTPN21, ALDOA, PGGT1B, SPICE1, TACC2, ARHGEF18, DTL, NCR3, OR7A5, CTSL, CEP76, CRY2, ITCH, KDM4A, PIP,
INPP5B, HSPA13, USP1, NR0B1, CORO1A, CMAS, RREB1, ANKRD26, RPA1, NR0B2, FZD2, PSMB10, MVB12B, MYCBP2, LITAF, KRT84, INTS1, ATP6V0E1, OGT

Down-regulated or lower (62):
- ACTB (actin beta)
- ADGRE5 (adhesion G protein-coupled receptor E5)
- AKAP6 (A-kinase anchoring protein 6)
- APIP (APAF1 interacting protein)
- AQP1 (aquaporin 1 (Colton blood group))
- ARL4C (ARF like GTPase 4C)
- ATXN7L1 (ataxin 7 like 1)
- AVPR1A (arginine vasopressin receptor 1A)
- BABAM2 (BRISC and BRCA1 A complex member 2)
- BAZ2A (bromodomain adjacent to zinc finger domain 2A)
- BBX (BBX high mobility group box domain containing)
- BCAN (brevican)
- BHMT2 (betaine--homocysteine S-methyltransferase 2)
- BIRC5 (baculoviral IAP repeat containing 5)
- C1QL1 (complement C1q like 1)
- CALCOCO1 (calcium binding and coiled-coil domain 1)
- CALM1 (calmodulin 1)
- CALR (calreticulin)
- CAPNS1 (calpain small subunit 1)
- CAPRIN1 (cell cycle associated protein 1)
- CCDC33 (coiled-coil domain containing 33)
- CCDC40 (coiled-coil domain 40 molecular ruler complex subunit)
- CDC14A (cell division cycle 14A)
- CFAP410 (cilia and flagella associated protein 410)
- CNOT6 (CCR4-NOT transcription complex subunit 6)
- CNTN2 (contactin 2)
- CRIPT (CXXC repeat containing interactor of PDZ3 domain)
- CRYZ (crystallin zeta)
- DCPS (decapping enzyme, scavenger)
- DECR1 (2,4-dienoyl-CoA reductase 1)
- DHRS2 (dehydrogenase/reductase 2)
- DNAH9 (dynein axonemal heavy chain 9)
- DOCK6 (dedicator of cytokinesis 6)
- EAF2 (ELL associated factor 2)
- EDNRB (endothelin receptor type B)
- EID1 (EP300 interacting inhibitor of differentiation 1)
- EVPL (envoplakin)
- FAM135A (family with sequence similarity 135 member A)
- FOXG1 (forkhead box G1)
- FPGS (folylpolyglutamate synthase)
- GATA3 (GATA binding protein 3)
- GBE1 (1,4-alpha-glucan branching enzyme 1)
- GLI2 (GLI family zinc finger 2)
- GPATCH8 (G-patch domain containing 8)
- HCG4B (HLA complex group 4B)
- HIKESHI (heat shock protein nuclear import factor hikeshi)
- HLA-DRA (major histocompatibility complex, class II, DR alpha)
- HOOK1 (hook microtubule tethering protein 1)
- HSD17B12 (hydroxysteroid 17-beta dehydrogenase 12)
- IFT81 (intraflagellar transport 81)
- IPO13 (importin 13)
- KIF2C (kinesin family member 2C)
- MAPKBP1 (mitogen-activated protein kinase binding protein 1)
- NOP14-AS1 (NOP14 antisense RNA 1)
- POLD4 (DNA polymerase delta 4, accessory subunit)
- RADX (RPA1 related single stranded DNA binding protein, X-linked)
- RRAGA (Ras related GTP binding A)
- SKIC2 (SKI2 subunit of superkiller complex)
- SPX (spexin hormone)
- TRMT5 (tRNA methyltransferase 5)
- VPS35L (VPS35 endosomal protein sorting factor like)
- ZNF79 (zinc finger protein 79)

Gene list: CPC006 MDST8 6H-minoxidil-10.0
